Organism: Homo sapiens
Source: Enrichr library LINCS L1000 Chem Pert
Set type: genes differentially expressed after treatment with a drug or compound
Resource: https://clue.io/

Up-regulated or higher (102):
- ACKR3 (atypical chemokine receptor 3)
- AHNAK2 (AHNAK nucleoprotein 2)
- ALDH2 (aldehyde dehydrogenase 2 family member)
- ARG1 (arginase 1)
- ASMTL (acetylserotonin O-methyltransferase like)
- ASS1 (argininosuccinate synthase 1)
- ATF3 (activating transcription factor 3)
- BCL6 (BCL6 transcription repressor)
- BTG1 (BTG anti-proliferation factor 1)
- CALM1 (calmodulin 1)
- CAPN3 (calpain 3)
- CD55 (CD55 molecule (Cromer blood group))
- CDH1 (cadherin 1)
- CDKN1A (cyclin dependent kinase inhibitor 1A)
- CEBPB (CCAAT enhancer binding protein beta)
- CELF2 (CUGBP Elav-like family member 2)
- CEMIP (cell migration inducing hyaluronidase 1)
- CEMIP2 (cell migration inducing hyaluronidase 2)
- CHI3L1 (chitinase 3 like 1)
- COL8A2 (collagen type VIII alpha 2 chain)
- COL9A2 (collagen type IX alpha 2 chain)
- COMP (cartilage oligomeric matrix protein)
- COX7A1 (cytochrome c oxidase subunit 7A1)
- CTSK (cathepsin K)
- CXADR (CXADR cell adhesion molecule)
- CYP1B1 (cytochrome P450 family 1 subfamily B member 1)
- DAAM1 (dishevelled associated activator of morphogenesis 1)
- DNAJB2 (DnaJ heat shock protein family (Hsp40) member B2)
- DPP4 (dipeptidyl peptidase 4)
- DSP (desmoplakin)
- DUSP5 (dual specificity phosphatase 5)
- EGR1 (early growth response 1)
- EGR3 (early growth response 3)
- FAT1 (FAT atypical cadherin 1)
- FLG (filaggrin)
- FOLR1 (folate receptor alpha)
- GADD45B (growth arrest and DNA damage inducible beta)
- GADD45G (growth arrest and DNA damage inducible gamma)
- GDF15 (growth differentiation factor 15)
- GPNMB (glycoprotein nmb)
- GPR137B (G protein-coupled receptor 137B)
- GREM1 (gremlin 1, DAN family BMP antagonist)
- H1-2 (H1.2 linker histone, cluster member)
- H2AC6 (H2A clustered histone 6)
- H2BC12 (H2B clustered histone 12)
- H2BC21 (H2B clustered histone 21)
- H2BC5 (H2B clustered histone 5)
- HMOX1 (heme oxygenase 1)
- ID2 (inhibitor of DNA binding 2)
- IDS (iduronate 2-sulfatase)
- IER5 (immediate early response 5)
- IFI27 (interferon alpha inducible protein 27)
- IFI6 (interferon alpha inducible protein 6)
- IFRD1 (interferon related developmental regulator 1)
- IGF2R (insulin like growth factor 2 receptor)
- IL1R1 (interleukin 1 receptor type 1)
- IL1R2 (interleukin 1 receptor type 2)
- INSIG1 (insulin induced gene 1)
- JAK1 (Janus kinase 1)
- LAMP3 (lysosome associated membrane protein 3)
- LGALS3 (galectin 3)
- LGR5 (leucine rich repeat containing G protein-coupled receptor 5)
- MME (membrane metalloendopeptidase)
- MMP3 (matrix metallopeptidase 3)
- MMP7 (matrix metallopeptidase 7)
- MOXD1 (monooxygenase DBH like 1)
- MYO1D (myosin ID)
- NEAT1 (nuclear paraspeckle assembly transcript 1)
- NEDD4L (NEDD4 like E3 ubiquitin protein ligase)
- NFIL3 (nuclear factor, interleukin 3 regulated)
- NFKBIA (NFKB inhibitor alpha)
- NPC1 (NPC intracellular cholesterol transporter 1)
- NR4A2 (nuclear receptor subfamily 4 group A member 2)
- NR4A3 (nuclear receptor subfamily 4 group A member 3)
- OSR2 (odd-skipped related transciption factor 2)
- PELI1 (pellino E3 ubiquitin protein ligase 1)
- PPP1R15A (protein phosphatase 1 regulatory subunit 15A)
- PSAP (prosaposin)
- RALGAPA1 (Ral GTPase activating protein catalytic subunit alpha 1)
- RGCC (regulator of cell cycle)
- RHOB (ras homolog family member B)
- ROBO1 (roundabout guidance receptor 1)
- RRAGC (Ras related GTP binding C)
- SERINC5 (serine incorporator 5)
- SERPINF1 (serpin family F member 1)
- SIK1 (salt inducible kinase 1)
- SLC12A2 (solute carrier family 12 member 2)
- SLC1A4 (solute carrier family 1 member 4)
- SLC30A1 (solute carrier family 30 member 1)
- SMAD2 (SMAD family member 2)
- SQSTM1 (sequestosome 1)
- TFAP2A (transcription factor AP-2 alpha)
- TFF3 (trefoil factor 3)
- TGIF1 (TGFB induced factor homeobox 1)
- THBD (thrombomodulin)
- TM7SF2 (transmembrane 7 superfamily member 2)
- TOX3 (TOX high mobility group box family member 3)
- TPPP3 (tubulin polymerization promoting protein family member 3)
- TUBB2A (tubulin beta 2A class IIa)
- TXNRD1 (thioredoxin reductase 1)
- WIPI1 (WD repeat domain, phosphoinositide interacting 1)
- ZFP36 (ZFP36 zinc finger CCCH-type)

Down-regulated or lower (101):
- TM4SF1 (transmembrane 4 L six family member 1)
- GLIPR1 (GLI pathogenesis related 1)
- HSPB1 (heat shock protein family B (small) member 1)
- BIRC5 (baculoviral IAP repeat containing 5)
- GPX3 (glutathione peroxidase 3)
- ANP32E (acidic nuclear phosphoprotein 32 family member E)
- CDCA3 (cell division cycle associated 3)
- CENPN (centromere protein N)
- SRSF3 (serine and arginine rich splicing factor 3)
- ARHGDIB (Rho GDP dissociation inhibitor beta)
- TFDP1 (transcription factor Dp-1)
- ANXA1 (annexin A1)
- LAMB1 (laminin subunit beta 1)
- ELOVL6 (ELOVL fatty acid elongase 6)
- LSM6 (LSM6 homolog, U6 small nuclear RNA and mRNA degradation associated)
- RRM2 (ribonucleotide reductase regulatory subunit M2)
- SPARC (secreted protein acidic and cysteine rich)
- BUB1B (BUB1 mitotic checkpoint serine/threonine kinase B)
- APOBEC3B (apolipoprotein B mRNA editing enzyme catalytic subunit 3B)
- KIF20A (kinesin family member 20A)
- YKT6 (YKT6 vesicular SNARE protein)
- SFRP1 (secreted frizzled related protein 1)
- MKI67 (marker of proliferation Ki-67)
- NEK2 (NIMA related kinase 2)
- ASPM (assembly factor for spindle microtubules)
- IFI16 (interferon gamma inducible protein 16)
- NCAPH (non-SMC condensin I complex subunit H)
- TSPAN4 (tetraspanin 4)
- ESPL1 (extra spindle pole bodies like 1, separase)
- FSTL1 (follistatin like 1)
- KIF14 (kinesin family member 14)
- IGF2BP3 (insulin like growth factor 2 mRNA binding protein 3)
- MYBL2 (MYB proto-oncogene like 2)
- AURKA (aurora kinase A)
- CCNF (cyclin F)
- AURKB (aurora kinase B)
- TOP2A (DNA topoisomerase II alpha)
- GTSE1 (G2 and S-phase expressed 1)
- LMNB2 (lamin B2)
- SHCBP1 (SHC binding and spindle associated 1)
- COL4A1 (collagen type IV alpha 1 chain)
- PRSS23 (serine protease 23)
- MCM2 (minichromosome maintenance complex component 2)
- UBE2C (ubiquitin conjugating enzyme E2 C)
- LMNB1 (lamin B1)
- HOXC6 (homeobox C6)
- CKS1B (CDC28 protein kinase regulatory subunit 1B)
- CHEK1 (checkpoint kinase 1)
- STMN1 (stathmin 1)
- ATF1 (activating transcription factor 1)
- FOXM1 (forkhead box M1)
- FHL1 (four and a half LIM domains 1)
- NCAPG (non-SMC condensin I complex subunit G)
- RGS5 (regulator of G protein signaling 5)
- TRIP13 (thyroid hormone receptor interactor 13)
- SORBS3 (sorbin and SH3 domain containing 3)
- DCK (deoxycytidine kinase)
- MAGEA6 (MAGE family member A6)
- HJURP (Holliday junction recognition protein)
- NDC80 (NDC80 kinetochore complex component)
- LSM3 (LSM3 homolog, U6 small nuclear RNA and mRNA degradation associated)
- PLAC8 (placenta associated 8)
- H4C3 (H4 clustered histone 3)
- CCNA2 (cyclin A2)
- CHEK2 (checkpoint kinase 2)
- PRDX3 (peroxiredoxin 3)
- HMGA2 (high mobility group AT-hook 2)
- ITGAE (integrin subunit alpha E)
- NME4 (NME/NM23 nucleoside diphosphate kinase 4)
- TTK (TTK protein kinase)
- MOK (MOK protein kinase)
- CDK1 (cyclin dependent kinase 1)
- RBPMS (RNA binding protein, mRNA processing factor)
- PARP2 (poly(ADP-ribose) polymerase 2)
- PSRC1 (proline and serine rich coiled-coil 1)
- S100A4 (S100 calcium binding protein A4)
- PPARG (peroxisome proliferator activated receptor gamma)
- DLGAP5 (DLG associated protein 5)
- CCND2 (cyclin D2)
- BRCA1 (BRCA1 DNA repair associated)
- CCNB1 (cyclin B1)
- KIF15 (kinesin family member 15)
- AKAP7 (A-kinase anchoring protein 7)
- COL4A2 (collagen type IV alpha 2 chain)
- TPX2 (TPX2 microtubule nucleation factor)
- KIF18B (kinesin family member 18B)
- RAD51 (RAD51 recombinase)
- HMGB2 (high mobility group box 2)
- CDC25A (cell division cycle 25A)
- TRIM14 (tripartite motif containing 14)
- CCNB2 (cyclin B2)
- RBM47 (RNA binding motif protein 47)
- SRSF7 (serine and arginine rich splicing factor 7)
- KRT18 (keratin 18)
- MAD2L1 (mitotic arrest deficient 2 like 1)
- RPS11 (ribosomal protein S11)
- CENPA (centromere protein A)
- BUB1 (BUB1 mitotic checkpoint serine/threonine kinase)
- SPC25 (SPC25 component of NDC80 kinetochore complex)
- SKP2 (S-phase kinase associated protein 2)
- RAD51AP1 (RAD51 associated protein 1)

Gene list: LJP005 A375 24H-NU-7441-10
